Organism: Homo sapiens
Source: Enrichr library LINCS L1000 Chem Pert Consensus Sigs
Set type: genes differentially expressed after treatment with a drug or compound
Resource: https://maayanlab.cloud/sigcom-lincs/#/Download

Up-regulated or higher (247):
SLIT2 CFH CST3 NUCB2 PELI1 TCTA FLG WIF1 BMP7 CASP10 PTP4A3 MAGEA6 SLC19A2 TSHR UCP2 SAC3D1 ZSCAN18 TWF2 TRPV2 CYTL1 JMJD6 PILRB SCUBE2 C2CD5 SLIT1
SOAT1 AGA TRAPPC3 SPRY2 AMOTL2 KLF9 SFTPB TMT1A DPM3 NBEAL2 KLK11 MAGT1 OPHN1 ARL4A RNF13 COL6A2 SLC26A4 NPIPB3 PDLIM5 ACSL3 SNTB1 C2CD2 MZB1 QPCT MCAM
RUFY3 LAMB1 PLA1A SPTAN1 CPVL MME USP33 RALY UGCG SCAND1 SCGB2A2 ATP6V1D FASN PLEKHM1 NT5C2 CXCL12 DPEP1 BCL6 OGFOD3 ALB COL2A1 CRIP1 NRCAM SNX7 LTBP3
SCGB2A1 PRKCSH RRAGD DLK1 RAD9A MTF2 EGR3 RSF1 MAL LAMA5 BGN EMP1 HP ISOC1 ADGRG6 LAPTM4B ASCL1 ADGRL2 FAM111A RIOX2 EML3 ASS1 CPNE1 LSM5 AZGP1
CYP2E1 GCH1 TYRP1 TMEM204 SCNN1A ALCAM PLSCR4 SMARCC2 ACAD8 B4GALT6 TXNDC9 ATP11B ID4 AKAP1 SOD3 ZNF91 MKNK1 EVA1B IGF1R BCAP29 ADAMTS5 IKBKE EHBP1L1 SCD5 CLIC3
KLF4 FRMD4B DPYD HGF NOTCH2NLA SPRY1 PTPRG FGFR1 VWA1 PLK2 JCHAIN RIPOR2 PPP1CA KAZN GAS2L1 EPHB6 SERPINA5 RHOB CCNL1 HPGD RSRP1 CYP26B1 MAGEA12 TGFBR2 MYO5C
LEF1 PTK2B NOTCH1 MAST4 LY6E CHMP3 TLR4 DLD ATG3 RRBP1 RAB38 GLDC FGF13 FGG PLCB1 PCP4 DHRS2 SERINC5 SMAD2 HIPK3 SCRIB DUOX2 PKN1 ARID1A SCGB1D2
CHP1 MPPED2 SLC26A2 MUC1 ST18 PWP1 STX16 ATP5F1E PAK1 TPRKB WASL SLC16A7 TLE4 LUM MGP MRPS33 SOSTDC1 ABHD2 YTHDF1 MFHAS1 CFI RPS6KA3 NARS2 HEBP2 MAGEA3
TCAF1 PLAAT3 FAM3C LSM6 ZMAT3 FASTK EDRF1 HGSNAT RFK SLK ACSL1 MSLN FGF7 MAGED1 GNAI1 EGR1 PRAME PTGER4 DSTN PFDN4 TXLNA ZNF721 TIMM8B JAM3 TMEM243
DMAC2L PCNA MXRA5 CDC42EP3 ZBTB10 CXCL6 UGT2B28 CDC20 OXR1 ACAA1 POLM RABEP2 ZNF185 PLIN2 ZNF512B KDM3A KDM5D PLA2G2A CDK5RAP3 ASRGL1 NDUFB2 CLEC2B

Down-regulated or lower (249):
ABCC3, ABCG2, ACOT7, ACTG2, ADH5, ADIPOR2, AKAP12, AKR1B1, AKR7A2, AKR7A3, ALOX5AP, ANG, AQP3, ARHGAP25, ARHGEF6, ARNT2, ASB13, ATP6V0D1, BAMBI, BANK1, BASP1, BID, BST2, C1QB, CA2,
CAMK2N1, CAPRIN1, CCL2, CCL22, CCL4, CCL5, CCL8, CCNA1, CCNA2, CD40, CD44, CD74, CD86, CD8A, CDR2L, CEACAM6, CEBPD, CGRRF1, CHN1, CLC, CNN1, CNOT1, COL4A5, CPE, CRABP2,
CRKL, CRMP1, CSF2RB, CSRP1, CSTA, CXCL10, CXCL13, CXCL8, CXCL9, DAXX, DEFA4, DEPP1, DIPK1A, DNAJC12, EFNA5, EIF5A, ENO2, F3, FABP4, FAM171A1, FCGR2B, FGFR2, FKBP4, FOXF2, FST,
FTH1, FTO, G0S2, GABRP, GALNT14, GATM, GNLY, GPI, GPX1, GRB7, GREM1, GRK5, GZMA, GZMB, GZMH, HACD3, HBD, HCK, HLA-DQA1, HLA-DRA, HNMT, HPRT1, HSD11B1, HSPA2, HTRA1,
IDO1, IFI30, IFI44L, IFITM1, IFITM2, IFITM3, IGF2BP3, IL17RB, IL1RN, IL21R, IL2RB, IL7R, INHBA, IRF6, ITGAM, JADE2, JAM2, JPT2, KLRK1, KMO, KRT13, KRT19, KRT5, KRT6B, LAMP3,
LAP3, LEPROT, LGALS1, LGALS4, LOX, LPCAT1, LPL, LTBP1, MALL, MAOB, MAPK1IP1L, MB, MBOAT7, MBP, MEIS1, MMP1, MMP12, MNDA, MT1F, MYBPC1, NCF2, NDRG1, NEFH, NKG7, NKX2-2,
NPY, NR0B1, NUAK1, NUDT2, NUSAP1, NUTF2, NVL, ODC1, OLFM1, ORC1, P4HA1, PADI2, PAICS, PAX5, PCSK6, PDLIM1, PF4, PGAM1, PGAP3, PI3, PIEZO2, PIH1D1, PLEK, PLN, PNMA2,
PPBP, PPP1R3C, PPP2R5C, PRKAR2B, PRMT1, PSAT1, PTK2, PTPRF, QDPR, QSOX1, RAB21, RAI14, RAPGEF5, RASGRP1, RASGRP3, RBKS, REEP5, RNF167, RRS1, RTN1, RTN2, S100A2, S100A8, S100A9, SARAF,
SCG2, SELP, SERPINB2, SGCB, SH3BGRL, SIRT3, SLC16A1, SLC22A4, SLC2A1, SLC35G2, SLC6A8, SLC7A1, SLC7A11, SLC7A5, SNAP25, SNCA, SORL1, SPDL1, SPIB, SPRR3, STC1, STMN2, SUPV3L1, SVIL, SYT1,
TARP, TFF1, TGFA, TGFB1, THBS1, TIMM22, TIMP2, TMED9, TNFAIP6, TNIP1, TPD52L2, TRIB3, TSPAN1, TSPAN8, TUBA4A, TUBB2A, TYROBP, UFM1, UNC13B, VSNL1, XCL1, ZNF232, ZNF395, ZNF532

Gene list: Ginsenoside-Rd
